# IGF1-MCF7

Organism: Homo sapiens
Source: Enrichr library LINCS L1000 Ligand Perturbations
Set type: genes differentially expressed after treatment with a ligand
Resource: https://clue.io/

Up-regulated or higher (172):
PRKCB LTF EGR3 PITX1 GATM FCER1A GPX3 GPR65 EED TRBC1 NCAM1 BARD1 NAT1 FOLR1 SPRR3 PRKX ENO3 IMPA2 FSD1 CMC2 SPRR1A CORO1A GLIPR1 RBKS NFATC3
PNMA2 H4C3 MAL PMP2 IQGAP2 CDCA4 DNAJC15 EIF5A SYBU DSCC1 BCHE PTN MELK S100A2 DSP NCAN PTPRN2 DERA PROM1 CD9 BIN1 MBP RNF167 CCNA2 GAL
CDKN1B PPIF ANPEP PLAC8 FANCI KIF15 KHDRBS3 COTL1 DPYSL2 SPOCK1 CST7 FEN1 PRKAR2B SFN GPR183 ANXA5 NPIPB3 PON2 SERPIND1 SORBS2 TEX30 CXADR DOCK4 CDH6 VRK1
SLC47A1 ODC1 CD1C BANK1 PTP4A1 SPEN LAMP1 BOP1 SERPINE2 SRGN TGFBI JADE2 YWHAB SMC2 TUBG1 POLE2 AK4 AKAP12 NEAT1 SERPINB5 PPOX PUF60 KIF2C CLU ABAT
ACAT2 ALDH8A1 RTN1 RORA SRP72 NAMPT CLGN ASRGL1 DIO2 ZNF586 HHEX ATG3 HRH1 PTPRE C3 NFIB NMU PID1 RFC5 CPS1 GPX1 TGFBR3 NPTX2 SMC4 IGFBP7
FADS1 SLC7A11 MRPL19 SAXO6 TCF4 LMO4 GRB10 GAD1 DBI RBP4 GRIA2 SLC15A2 ME1 DCK ATP6V0E2 CD69 TUBB2A TMEM100 TBC1D31 LRIG1 BMP4 ANKRD10 RNASE6 RELN CX3CR1
FABP7 BDNF KLK10 GRB14 SOX2 SLC16A3 KRT6A SACS MPO TOP2A PHGDH ATAD2 CENPU CHPT1 DCXR ALDH1A3 SLC27A2 P2RY14 IGFBP1 LGALS1 GOLGA8A TUBB4B

Down-regulated or lower (164):
ST6GALNAC2, SUPV3L1, LRRFIP1, STC1, COL15A1, SNAI2, PLXNC1, INHBB, C14orf132, IL11RA, PLS3, RALB, SHC1, EEIG1, LAMB2, TRIM22, LTBP2, KLHDC2, RGS10, RPL31, EDNRA, SOCS5, ROBO1, RPL37A, HLA-E,
CEACAM1, SERPINF1, BIK, TRIB3, MTUS1, CA4, THBD, S100A8, P4HTM, FAM13A, CA12, CNN1, PSMD9, WDR45, PAFAH1B1, CPB1, SLC35F2, IRS1, SEMA3C, RNH1, FOXO4, COL11A1, MBNL2, CADPS2, CYB5R1,
CTSK, CDK2, FAP, PBXIP1, RPL38, YPEL5, AGTR1, CAV1, AIM2, HEBP1, RSL1D1, LGALS3BP, YWHAE, BCAM, THBS3, ANXA4, TXNIP, KLHL3, PGGHG, FKBP1A, PIK3IP1, GPNMB, IGHM, CD44, SELENOW,
XPO7, EXT1, CAST, MYOF, ADM, MMP1, MACF1, ACOX2, MFAP5, ENPP2, UCHL1, TRAPPC3, SPRY1, DNASE1L1, EIF4B, NSG1, ETS2, POSTN, H2BC21, REXO2, TIMP3, IGL, SHB, CTSE, TPM2,
GREM1, SERPINI1, SVIL, SLC67A1, FLNB, TPP1, NRN1, MYO1D, MAST4, MMP9, DKK3, PLK2, CARMIL1, TPBG, ANGPTL2, COX7A1, LY96, ACKR3, HOOK2, GBP2, EFNA1, EMP2, DIPK1A, STX7, COL10A1,
LIMA1, SULF1, MAN1A1, BTG2, COMP, SPINK1, ADIRF, BTG1, ATP6V0E1, OPTN, MINDY1, CRIP1, GJA1, GOLPH3L, PDGFD, RGS16, RAB5B, MRPS30, SELENBP1, ASPN, EGFL6, IFITM1, SH3GLB1, NUPR1, FAM8A1,
MECOM, ITGB1BP1, DNAJB6, PTK2, S100A9, VGLL4, OBSL1, CAMK2N1, CEACAM6, ISG20, MVP, VLDLR, THBS2, PLAU
